# GSE57871 1 V 2 VORINOSTAT HUMAN

Organism: Homo sapiens
Source: Enrichr library RummaGEO DrugPerturbations 2025
Set type: genes differentially expressed after treatment with a drug or compound
Resource: https://rummageo.com/

Up-regulated or higher (1151):
A4GALT, ABCA5, ABCB9, ABCD1, ABCG2, ABHD2, ABHD3, ABHD6, ABI1, ABLIM3, ABTB2, ABTB3, ACAA2, ACER3, ACO2, ACOX2, ACSF2, ACSL1, ACSL3, ACTG1, ACVR2A, ADAM15, ADARB1, ADD2, ADD3,
ADGRE5, ADIPOR1, ADTRP, AFTPH, AGFG2, AGTPBP1, AIDA, AK7, AKR7A2, AKT3, ALAD, ALDH4A1, ALKBH6, ALS2, AMZ2, ANGPTL4, ANKEF1, ANKRD13A, ANKRD35, ANKRD40, ANKRD42, ANO10, ANXA5, ANXA6, AP1B1,
APBA2, APBB1, APLP1, AQP3, AREG, ARF3, ARFIP1, ARHGAP26, ARHGAP9, ARHGEF10, ARHGEF18, ARID3A, ARID3B, ARK2N, ARL13B, ARL15, ARL3, ARL6, ARL6IP6, ARMC9, ARMH4, ARPIN-AP3S2, ASAP3, ASB6, ASCC2,
ASF1B, ASMTL, ATF6, ATG101, ATG2A, ATG4A, ATG5, ATG9A, ATOSB, ATP1A3, ATP1B1, ATP2A3, ATP2C2, ATP6V0A1, ATP6V0D1, ATP6V1C1, ATP6V1D, ATP6V1E1, ATP7A, ATP7B, ATP8A1, ATRAID, ATRN, AXL, B3GNT2,
B4GALT1, BABAM1, BAK1, BAMBI, BBOF1, BCAP31, BCL10, BCL2L12, BCL9, BICDL1, BIN3, BIRC3, BLVRB, BLZF1, BMAL1, BMERB1, BMF, BMP6, BMP8A, BMP8B, BRIP1, BSDC1, BTBD2, BTG1, C12orf75,
C14orf119, C19orf47, C1orf116, C1orf21, C1orf210, C22orf23, C2CD2L, C2orf68, C9orf72, CA2, CAB39, CACHD1, CACNG7, CADM4, CALB2, CALCOCO2, CALM1, CALU, CAMSAP3, CAPN1, CAPN10, CAPN5, CAPNS1, CARD19, CARHSP1,
CARMIL2, CASZ1, CBL, CBX8, CCDC126, CCDC186, CCDC32, CCDC68, CCDC69, CCM2, CCN2, CCNB3, CCND3, CCNK, CCP110, CD2AP, CD40, CD46, CD47, CD68, CD82, CD9, CDC40, CDC6, CDH22,
CDIP1, CDK5, CDK5R2, CDKL5, CDKN1C, CDKN2D, CDON, CDPF1, CDR2L, CDS2, CELSR2, CEND1, CENPS-CORT, CERK, CERS6, CFAP119, CFAP161, CFAP20DC, CFAP263, CFAP43, CFH, CHMP5, CHORDC1, CHRNB2, CHUK,
CIBAR2, CLBA1, CLCN5, CLDN4, CLDND1, CLEC16A, CLIC3, CLIP2, CLMN, CLSTN3, CNRIP1, CNTN1, COL1A1, CORO1A, CORO1B, CORO2A, COX17, CPEB4, CPM, CPT1A, CPT2, CRAT, CREB3L2, CRELD1, CRIP2,
CRISPLD2, CRK, CRLF1, CRLF3, CRY1, CSPG4, CTDSP2, CTIF, CTSB, CTSD, CTSL, CTSV, CTTNBP2NL, CXADR, CXCR4, CXXC1, CYB5R1, CYP26B1, CYP2U1, CYP4F22, CYSRT1, CYTH1, DAAM1, DACT3, DBNDD1,
DCLK1, DDAH2, DDI2, DDIT4L, DDX24, DENND2C, DENND3, DEPTOR, DGCR2, DGKD, DHDDS, DHX16, DIPK1A, DIRAS1, DISP2, DIXDC1, DLGAP4, DLL4, DLX4, DMAP1, DMPK, DMXL1, DMXL2, DNAI4, DNAJB1,
DNAJB11, DNAJC1, DNAJC3, DNAJC5, DNAJC5B, DNM3, DOCK4, DOK4, DPCD, DPF1, DPF3, DPP4, DPY19L1, DPYSL2, DPYSL5, DYNC1I1, DYRK3, EAF1, ECE1, EDA, EDEM3, EFCAB7, EFNA3, EFNA4, EFNB2,
EFR3B, EGLN3, EHBP1L1, EIF4E3, EIF5A2, ELF3, ELL2, ELMO2, ELOVL3, ELOVL5, ELP4, EMC3, EME1, ENO2, ENOX1, ENPP1, ENPP4, ENPP5, ENTPD2, ENTPD6, EOLA2, EPAS1, EPB41L2, EPB41L5, EPG5,
EPHA1, EPHA8, EPHB2, EPHB3, EPHB6, EPN2, EPPK1, EPS15L1, EPS8L1, ERCC1, ERG28, ERLEC1, ERO1B, ESAM, ETNK2, ETV4, ETV5, EXOC1, EXT1, EZR, FA2H, FAM117A, FAM117B, FAM120B, FAM131A,
FAM167A, FAM174A, FAM219A, FAM220A, FAM222A, FAM8A1, FAM91A1, FANK1, FBH1, FBXL18, FBXO16, FBXO33, FBXO36, FBXO44, FCHSD1, FGFR3, FHIP1A, FHIP1B, FKBP1A, FLNA, FN3KRP, FNBP1, FRMD6, FRY, FSCN1,
FST, FTL, FUCA1, FXR2, FYN, FZR1, GABARAPL2, GABRQ, GALM, GALNT10, GALNT6, GAPDH, GATAD2B, GBP2, GDAP1, GDAP2, GDE1, GDPD5, GFPT1, GFPT2, GGA2, GIT1, GJA3, GKAP1, GLRX,
GLYAT, GMPR, GNA11, GNAI2, GNAZ, GOLGA7B, GOLM2, GOSR2, GPATCH11, GPN3, GPR107, GPR137B, GPR155, GPR173, GPRIN1, GPS2, GRB2, GRHL1, GRK5, GSKIP, GSTM2, GTF2B, GUCD1, H3-3B, HACE1,
HBEGF, HCFC2, HCN2, HDAC11, HDAC3, HDAC5, HDGFL2, HES2, HEY1, HID1, HIP1, HIPK1, HMGA1, HOMER2, HPCAL1, HPCAL4, HPS3, HPSE, HS2ST1, HSP90B1, HSPA12A, HSPA5, HSPA8, HYAL3, HYCC2,
IDH1, IDS, IER2, IER3, IFT20, IFT22, IFT25, IFT52, IFT56, IFT80, IFT88, IGBP1, IGF2R, IGSF8, IL17RC, IL1R2, IL23A, ILK, IMPA2, INPP5F, INPP5K, INSR, IPO13, IRF6, ISCA2,
ISG15, ITFG1, ITGA2, ITGA3, ITGA5, ITM2C, ITPKA, ITPR2, ITPRIP, JAK1, JAML, JAZF1, JPT1, KAT2B, KBTBD8, KCNJ18, KCTD17, KCTD5, KDELR2, KDM1B, KHDRBS3, KHK, KIAA0040, KIAA0513, KIAA0930,
KIAA1191, KIAA2013, KIF1B, KIF20B, KIF21B, KIF2A, KIF3A, KIF3C, KIF5A, KIFAP3, KLC3, KLHDC10, KREMEN1, KRTAP11-1, LAMB3, LAMC2, LAMP2, LAMP3, LCMT1, LGALSL, LGMN, LIFR, LIN7A, LIPE, LIPG,
LMBR1L, LMLN, LMNA, LMTK2, LONP1, LOXL2, LPCAT2, LPCAT3, LRP10, LRP11, LRRC1, LRRC15, LRRC20, LRRC49, LRRFIP2, LRWD1, LTBP1, LUZP1, LY96, LYPD3, LYPD6, LYST, MAD2L2, MADD, MAGT1,
MAL2, MAP1B, MAP1LC3B, MAP2K1, MAP2K3, MAP3K3, MAPK3, MAPK8IP1, MAPK8IP2, MAPKAPK2, MAPKBP1, MAPRE2, MAPRE3, MAPT, MARCHF10, MARK4, MATCAP1, MATCAP2, MAX, MBOAT2, MCAM, MEAK7, MED8, MEGF9, MEIS3,
MEOX1, MESD, METAP1, MFSD1, MFSD11, MGAT4A, MICA, MICB, MICU1, MIDN, MINDY3, MINPP1, MKNK2, MLF1, MLLT3, MMD, MMP15, MNAT1, MOK, MORN2, MOSPD1, MOSPD2, MPP2, MPV17, MPV17L2,
MRPS23, MRTFA, MSN, MSRB1, MTX1, MVB12A, MVP, MXD1, MXI1, MYADM, MYBL1, MYH14, MYL12A, MYLIP, MYORG, MYZAP, N4BP3, NAGA, NAPG, NAPSA, NATD1, NBEA, NBEAL1, NBPF3, NCAM1,
NDNF, NDRG1, NDRG4, NECAP1, NEDD4L, NEDD9, NEK1, NEK4, NEO1, NES, NEURL1B, NEURL3, NGFR, NHERF1, NIN, NME7, NMRK1, NOMO1, NOMO3, NOSIP, NPC1, NPHP1, NPTN, NPTXR, NQO2,
NR3C2, NRAS, NRGN, NT5E, NUCB1, NUCB2, NUMB, NXPE3, OAF, OASL, OAT, OAZ2, OCEL1, OGDH, OPTN, OR51B4, OR51B5, ORAI1, ORC4, OSBP2, OSBPL2, OSCP1, OSTF1, OSTM1, OTOF,
OTUD7A, P2RY2, P4HA2, P4HA3, PABIR2, PACSIN2, PADI3, PAG1, PAIP2B, PALLD, PALM3, PAPSS1, PAQR4, PARN, PARP16, PCBP2, PCSK5, PCSK7, PCYOX1, PCYT1A, PCYT2, PDE6D, PDK2, PDK4, PDLIM3,
PDPK1, PDZD7, PEAK1, PELI2, PELI3, PEX12, PFKFB4, PGM2L1, PHF1, PHF6, PHOSPHO1, PI4K2A, PIAS1, PIBF1, PIERCE1, PIK3C2B, PIP4K2A, PITPNC1, PITX3, PKM, PLAG1, PLEC, PLEK2, PLEKHB2, PLEKHG5,
PLEKHG6, PLEKHM1, PLEKHO2, PLIN3, PLK3, PLLP, PLPP1, PLPPR2, PLS1, PLTP, PMEPA1, PMM1, PMP22, PNPLA8, POLG2, POMT2, POTEF, PPFIA1, PPFIA3, PPP1R10, PPP1R14C, PPP2R2C, PPP2R5C, PPP3CB, PRADC1,
PRAG1, PRIM2, PRKAR2B, PRKCA, PRKCD, PRKCE, PRKD2, PRPF18, PRPF4, PRPH2, PRSS8, PRX, PSD2, PSD3, PSMB8, PSMD2, PSMD3, PTCD2, PTK2B, PTPN1, RAB1A, RAB23, RAB31, RAB36, RAB3A,
RAB3D, RAB3IP, RAB5C, RAB6B, RAB7A, RAC2, RADX, RAET1G, RALB, RALGAPA2, RALGPS1, RANBP10, RAP1GAP, RAPGEF2, RASA4, RASSF4, RASSF8, RBBP5, RBKS, RCAN1, RCAN2, REEP1, REEP2, REEP6, RELCH,
REPS2, RFX3, RGS9BP, RHBDD2, RHOF, RHOT1, RHPN2, RIC1, RIMS3, RMC1, RMDN3, RNF11, RNF121, RNF128, RNF144B, RNF182, RNF216, RNF223, RNF24, RNF26, RNF4, RPS24, RPS6KA1, RPS6KC1, RRAGD,
RSPH3, RTBDN, RTCA, RTF1, RTN2, RTN3, RTN4RL2, S100A11, SAMD4B, SAMHD1, SAP18, SBF1, SBF2, SCAMP5, SCAP, SCML1, SCN4A, SCN9A, SCPEP1, SCRN3, SDCBP, SDF2, SDR16C5, SEC22B, SEL1L,
SEMA3F, SEMA6A, SEPTIN3, SEPTIN4, SERAC1, SERPINB1, SERPINB5, SERPINB9, SERPINE1, SERPINI1, SESN1, SESN3, SETD3, SEZ6L2, SFTPA2, SGK1, SGPP1, SGTB, SH2B3, SH2D3C, SH3BGRL3, SHC1, SHOC2, SHTN1, SIDT2,
SIPA1, SIRAL1, SIRT2, SKAP2, SLAIN2, SLC10A7, SLC12A6, SLC1A4, SLC1A5, SLC25A20, SLC25A23, SLC25A25, SLC25A44, SLC26A6, SLC27A1, SLC2A13, SLC30A3, SLC30A4, SLC31A2, SLC35A3, SLC35E4, SLC36A1, SLC38A1, SLC38A3, SLC38A9,
SLC39A9, SLC41A2, SLC45A1, SLC45A4, SLC46A3, SLC49A4, SLC4A8, SLC60A2, SLC6A17, SLC7A8, SLC8B1, SLC9A1, SLC9A7, SLITRK6, SLU7, SMAP2, SMIM10L2B, SMIM14, SMPD1, SNAI1, SNAI2, SNAI3, SNAP23, SNAP29, SNPH,
SNTA1, SNX2, SNX25, SNX29, SNX30, SOAT1, SORBS1, SORL1, SORT1, SPA17, SPAG9, SPAM1, SPATA2L, SPATA6, SPICE1, SPIRE2, SPNS2, SPSB1, SPTLC2, SQSTM1, SRCIN1, SRD5A1, SRGN, SRP54, SRXN1,
SSBP2, ST14, ST3GAL2, STAM, STARD4, STARD5, STAT3, STAT4, STAU2, STIMATE, STK17B, STK24, STK32C, STK4, STMN2, STN1, STRIP2, STX5, STX7, STXBP1, STYX, STYXL1, SUN1, SWI5, SYAP1,
SYNE3, SYNGR3, SYT7, TAC4, TANC2, TANGO2, TAOK3, TARS2, TBC1D10A, TBC1D16, TBC1D19, TBC1D22B, TBC1D23, TBC1D2B, TBC1D7, TBCCD1, TBCEL, TBXA2R, TCF7, TCP11L2, TCTN2, TDRD7, TDRKH, TECPR1, TENT4B,
TENT5B, TESK1, TEX2, TEX9, TFDP2, TGFB1, TGM2, THEMIS2, THRA, TIAM2, TINAGL1, TIPE1, TJP3, TLCD4, TLE5, TLN2, TM2D3, TMCC2, TMCO1, TMEM107, TMEM120B, TMEM151A, TMEM184B, TMEM245, TMEM41B,
TMEM50A, TMEM59, TMEM63B, TMEM63C, TMEM67, TMEM87B, TMEM9, TMOD2, TNFRSF11A, TNFRSF19, TNFSF9, TNKS, TNNI3, TNRC6B, TNS1, TNS4, TOB1, TOM1L2, TOR1B, TOX2, TOX4, TP53INP1, TPGS2, TPMT, TPRG1L,
TPST2, TRAPPC6B, TRIM36, TRMT112, TRMT1L, TRNP1, TRPM4, TRPM5, TSG101, TSPAN13, TSPAN15, TSPAN33, TSPAN9, TTBK2, TTC5, TTYH3, TUBA1A, TUBA4A, TUBB2A, TUBB4A, TWSG1, TXNRD2, UBASH3B, UBB, UBE2A,
UBE2B, UBE2F, UBE2L6, UBE3C, UBE4A, UBL4A, UBR1, UBTD1, UBXN1, UFD1, ULBP2, ULBP3, UNC119, UNC45A, UQCC1, USB1, USP32, VAPA, VASN, VASP, VAT1, VAX2, VDAC1, VDR, VGF,
VMP1, VPS39, VWA3B, VWA5A, VWA5B2, WARS1, WASF1, WASF2, WBP2, WDR19, WDR31, WDR44, WDR47, WDR54, WDR7, WFS1, WIPI1, WNT9A, XPNPEP3, XPR1, XTBD1, YEATS4, YIPF1, YKT6, YPEL2,
YPEL5, YWHAH, ZC2HC1A, ZCCHC12, ZCCHC17, ZCCHC24, ZDHHC12, ZDHHC3, ZDHHC7, ZER1, ZFP36, ZFYVE28, ZGPAT, ZHX1, ZKSCAN5, ZMIZ1, ZMYM6, ZNF205, ZNF213, ZNF277, ZNF385A, ZNF557, ZNF623, ZNF775, ZSWIM5,
ZYG11B

Down-regulated or lower (1636):
MYBBP1A SRRM2 MAF1 ZBTB1 BDH2 CDC37L1 IFIT5 POM121C SMOX NAXD LMNB2 RPL23 HNRNPK TUBB6 GAR1 ADGRA3 GART PTGES3 GNB1 HACL2 RBM10 MFHAS1 DDX27 TMPRSS4 KAT2A
CPNE7 BRD3 AJUBA PEF1 LRIG3 ADNP DNPH1 MAP4K4 TRMU COQ9 PITX1 RBM4B ZNF195 PRKAG1 PPP1R14B DENND11 PAXIP1 PRR13 SCAF8 POLR1B PSMG4 NCOA5 CHEK2 HMBS CFDP1
EIF4B VPS52 TIMM8A NUP42 TMEM39A FNDC3A TLCD3A POLE3 DIAPH1 FAM53B TARS1 MRPS16 PUM2 NELFA NFKB1 INPP4B RBM23 PIMREG MRPS2 BARD1 USP21 MRPS21 MBTD1 FRMD8 PDCD5
MPST DDTL ARL14EP KEAP1 ZNG1A SMG8 ZCCHC7 RAB43 KPNA5 PPAN-P2RY11 RSL24D1 FOXJ2 DGCR8 PARVB SHLD3 BLOC1S6 GUF1 LANCL2 SLC5A6 BRK1 NOP14 TMEM240 SLC25A3 ECHDC1 TRNT1
NARS1 ZNF614 SCLY M1AP THOC6 NUDT2 C1GALT1C1 EHF PSMD13 EIF3B EREG QDPR UBP1 ECPAS TLNRD1 LRP3 GLYR1 RPL14 ST20-MTHFS SETD1B LIF TMX2 TIMM21 MRPL36 PRPF6
SAFB COX5B ARLN MCCC2 N4BP2L2 NR2F1 SRSF10 RAB1B DPM2 ANAPC7 UBXN8 PPRC1 ZNF777 ITPRIPL2 CLDN15 KRR1 DHX37 OXA1L SETDB1 COPS4 ALDH1A3 ZNF711 AHCY EIF5AL1 ADGRF1
ABCE1 DIDO1 WDR6 TNRC18 CABLES1 SLC19A1 CMSS1 CPSF4 APTX DUSP2 FEN1 PLXNB2 KIF15 MDFI GTF3A GSTK1 UBE2G2 CALD1 DRAM2 PRKX GOSR1 EIF2S3 IMPDH2 ZNF680 RBBP4
UXT CCDC12 ARL4A RSL1D1 HNRNPA1 COQ8A SMARCA4 ZNF22 IFRD2 FAM168B ADAT2 MARK2 TARBP2 MPG RNF7 SLC29A1 PRDM4 TAF5L AMMECR1L CHCHD6 NUBP2 CENPB PAK1IP1 MSANTD3 DDX28
BDH1 PRCC CCDC117 SLC7A1 COA4 SMAD1 RPL11 MBIP SP3 SCAF1 CRCP TAF9B PAFAH2 TSLIG3A ZNF746 MCPH1 AP3M1 SCARB2 MRPL45 GRPEL2 DNAAF5 FBRSL1 PNRC2 RHOA FAM162A
OSTC DPEP3 QTRT1 RBM12 CCDC174 HMGXB4 ABHD10 SOCS6 HOMER3 PHOSPHO2 TSEN34 TNPO2 NAA15 URI1 UBE2Q2 MTHFD1L SEMA4C HNRNPF MAP3K20 AP5S1 TOP1MT MPHOSPH6 ZNF444 PDCL3 NXT1
LETM1 JPH1 INO80D ALG1 SRSF1 C2CD2 CCT3 SORD TACR1 GSPT1 TUFM CRLS1 ZNF358 CAMK2D PEBP1 EIF3L PEX26 CAPRIN1 AXIN2 VCF2 POLDIP2 FOCAD ARRDC2 THUMPD2 CCDC86
HOXC8 ZCCHC3 TMEM109 TMEM203 SETMAR NDUFA9 HCFC1R1 DARS1 EMG1 IST1 XPO1 PRKACB MCM9 BLTP2 AFG2B ATF5 SMIM26 PUS7 SERTAD1 TGOLN2 ERI1 TFPI NCR3LG1 COPZ1 EIF3E
ZNF580 CETN3 C8orf33 ABL1 YTHDF3 C19orf33 SLC25A24 BTBD6 ARF1 SDHAF1 FAM13A RSAD1 PNN MIB2 CRPPA PSMG3 WLS ITPRIPL1 ZNF644 NRIP1 QRSL1 U2SURP KDM2B SACM1L POLR1A
NSMAF URB1 STEAP3 POLR3G CORO7-PAM16 NPM1 ISYNA1 SETD7 RANGAP1 MTA2 ITPA NR1H2 RAI1 SUPT5H CENPV EVA1C TNS3 POLR1D VANGL1 SLC12A8 TRIB3 IRX4 MRPS27 RIOX2 RCC2
SLC35H1 NASP RDH11 RRS1 MLKL ZNF24 ARRDC3 SPINDOC SMYD5 PGAM4 ST6GAL1 COIL GALNT15 DDX17 THG1L MEX3D CHST3 BAX MAEA SH3RF1 ACTRT3 CYREN HIPK3 SUCLG2 ENTR1
ALG12 TMEM64 ADAR SYDE1 P3H4 HOXA10 NDUFAF4 SREK1IP1 ING3 NR2C2AP NMT1 ELOF1 PPID TMEM39B JMJD8 XPOT PNISR INTS15 SPPL2A PRMT3 HNRNPL ZBTB7A WDR13 DEAF1 ANAPC5
MPLKIP DNMT1 GSTP1 TBL2 TMEM43 EEF2 FBXW5 NCDN UTP20 LAGE3 JRK POLDIP3 USP36 GINS3 TUG1 AGPAT5 EMC10 DNAJC8 FAHD1 GTPBP6 TIMCC WDR3 NDUFA10 NUP35 MRPL19
TRPM2 KMT5B TOPORS ABCF2 ITGB1 KANSL3 PBDC1 NAF1 RPLP2 XRN2 TRIM37 DUSP9 BIK BRMS1L CSE1L CD164 DNAJC7 NECTIN3 UBA5 EXOSC8 MARS2 DIS3L2 FAIM SLC25A5 NEBL
UBA1 RAD21 NCBP2AS2 SUMO2 SERPINH1 ZMPSTE24 TCF12 PDCD2L EIF3I CFAP97 NDST1 TAGLN SENP6 RRP1B KBTBD6 TTLL12 AARS1 PET117 POM121 MIER2 MRPS9 ZFP91 SAV1 KRI1 METTL5
ZNF107 SRP14 MTRFR TADA1 GLUL RTL8C SF3B3 GNPNAT1 BABAM2 SLTM TFCP2 EWSR1 MGME1 SEPTIN8 TSTD2 SARS2 LRP12 PCBP1 QTRT2 SPAG7 GTF2E1 DVL2 ZNF714 NIPA1 HCCS
ASTE1 ARHGEF1 NPEPPS SFXN4 ELAC2 UCK2 PBRM1 SOX12 NUCKS1 RUFY2 HAS3 MRPS35 LRRC8D ID3 GTF2E2 MALT1 ATP9A TMEM201 METTL18 XRCC5 DPF2 IBTK DAXX WNT16 JPT2
DNAJB12 UTP25 SMG5 NR4A2 RBM17 LTAP1 ZNF518A MRPL15 ANXA3 STARD7 TCEAL8 RPUSD3 TIMM22 HS6ST2 JMJD4 RPL6 SEH1L MCRIP1 SLC25A38 STRN4 PSRC1 CDK4 TMPO ARTN PRKAR1A
ZNF552 BOLA2B ZNF286A LARS1 RPL7 BICRAL TCF25 MARVELD2 SACK1H MAGEB1 SF3B5 C1QTNF6 RACGAP1 ZC3H12C MTARC1 RHNO1 ZBED5 USP13 NONO TVP23B PTCD3 PUF60 SEC23A MMP24OS KXD1
PHF23 RBM22 LSM14A HNRNPD MTFP1 FUT4 SHISA5 DTWD1 ASPSCR1 TRIM14 RABEPK FASTKD4 PEX5 ERMARD CSTF1 MIEF2 NGRN E2F3 FAM120AOS HGH1 FKBP5 FBXW2 PYGO2 PLD6 LARP1
LPAR1 TMEM186 NUDT3 SLC12A7 TOE1 POGLUT3 MCM7 MED22 NEIL2 POLR2M PYURF KITLG F12 RIPK1 TMEM131L MAP2K7 MYO1D RAN ZNF169 IVD CTBP1 CAV2 PTPRA ZNF84 ZNF146
CHCHD1 BCLAF1 M6PR NTMT1 EIF2D BTN3A3 PUM3 SLC30A7 CCNB2 NDUFB4 ATXN7L2 HTR7 TIPIN PTRH2 IQSEC1 MTG1 PUDP SCRN1 PLAU FBL SRC PPP4R3A LRRC8B ETF1 NETO2
KCTD3 RBPMS D2HGDH ZNF689 LAMTOR1 LZTS2 ARHGAP1 MAGED1 COLGALT1 SCO1 DUSP3 RDH13 PPIP5K2 PSMD7 DGUOK FASTK YBX1 RIOK1 DHX15 DECR2 TMEM147 SRSF7 TMEM216 RBM38 NEK10
BIRC5 TM9SF4 FJX1 TMEM123 CARM1 RRP36 SF1 SLC25A11 HSBP1 RPS14 PIGM AMH NME2 PIGC ARMC6 NEU3 SRSF4 BKGD NUTF2 COX20 TCERG1 AIMP1 MEPCE DARS2 MGAT4B
PATZ1 MRPS7 SPRYD3 ENOPH1 CAPN15 PRRG4 HNRNPU TRIM65 PEX10 GALR2 OTUD4 ERP29 SERP1 ADM5 SMARCE1 ATP5F1B SF3B1 MRPL41 RPF2 AGK UBE2Z RPUSD4 RPS27 EI24 POGK
ZNG1B XRCC4 RCC1L UBAC2 WDR5 ZNF764 NMI PDF CD99L2 PYCR1 THAP4 PANK1 SNX12 SNRPD2 POLR3H VPS36 CCDC149 IAH1 SLC66A2 SMG9 DIS3L TMEM87A PYCR2 HCFC1 MCRS1
MZF1 FERMT1 ANKMY2 CAPZA2 CLUH CFAP410 MYD88 ZNF691 MRS2 TOMM40L DEPDC1 NUSAP1 ZKSCAN2 SKI LRRC8A C1orf35 MLLT6 RBM7 TMA16 WDR82 TMTC4 CHTOP DTX3L SPATS2 C11orf98
UNK C3orf38 ZNF302 AKAP1 C11orf58 QRICH1 MYCBP2 FKBP4 CCNL1 SIM2 BYSL CPNE1 CENATAC PRMT1 RPRD2 NUP85 FYTTD1 MZT2A ZMYND11 ZNF383 FMC1-LUC7L2 PHF10 TBC1D30 RPL28 LEPROT
SCAMP4 UBQLN2 TADA2B STK11 ARMC5 NIP7 YAP1 AVEN UTP23 DDX23 CHERP DUSP16 XPO7 ZNF282 HMGB2 PSMB10 PRKAR1B ZWINT TES COX7C PRELID3A APRT RAB21 IPO5 CAV1
OGFOD3 TCF7L2 NDUFA6 NUP205 BECN1 NOP53 ATXN7L3B PAICS TAX1BP3 BAG2 ADORA2B H2AJ IL32 VPS4B KLHL9 CYP24A1 DNAJC11 NAT9 TPK1 TMEM250 RPL36 AKAP8 WRNIP1 IQCM PAWR
ALKBH4 ITM2C NRDE2 EPOP PTBP1 SNRNP35 HMG20A TRIAP1 ACIN1 RACK1 KCTD2 TAF11 ERGIC2 CLPP DPY19L3 POLD2 STX18 METTL25 POLR1G FADS2 GOLPH3 EXOSC6 MACROH2A2 SLC39A10 ZNF33A
NOP10 RAVER1 KIF20A HMGB3 MRTO4 BRPF3 CUEDC1 CNBP VPS37B INTS9 GEMIN4 EIF3J SMIM15 UBE2D3 TMBIM4 FAABTP JMJD6 TM4SF18 MRPL50 RAMP1 CARD8 SMIM10L1 GPD2 RTL8A ARMCX5
VCAN VRK2 MRGBP RNF6 MRRF PRPSAP2 SMIM44 ALPK2 MARCKS CUL4A INTS10 ZNG1E SRSF8 ERVMER34-1 GFER COMMD3-BMI1 TRAF4 GATB TRUB2 THAP3 ZNF653 TMEM268 CUL1 HNRNPH2 TRMT10A
DBNDD2 SRBD1 RCHY1 TBC1D25 U2AF2 ARAF HDDC2 PLK1 OVCA2 OGFRL1 KTI12 TP53RK NT5DC2 GPBP1L1 ZNF639 TRIP6 PRELID3B VKORC1L1 ZNF768 TERF2IP ZNF485 CPSF1 IRS1 FAM20B RYK
B4GALT2 ZNF787 SLC25A22 U2AF1 RNASEH1 LIPT1 SRRD RAP2B ESD ATPAF1 OSMR TIMELESS SLC12A9 RNF43 SH2D4A COA3 PLEKHJ1 METTL1 NSMCE4A CDT1 CSTF2T ZNFX1 CPSF6 SLC35F2 METAP1D
TIA1 EPDR1 BRD1 MRPS18B ARRDC4 PRRC2A TGFBRAP1 MLLT10 DIMT1 PRNP ZDHHC16 WIZ MYO1E AP1S3 OCRL ZNG1C ACSF3 TTC27 STK39 PNMA1 RBM8A TRA2B A1CF SNRPB RNF103-CHMP3
MSL2 SETD1A CLINT1 GPATCH4 PIGW PES1 NDUFAF5 CFAP20 PTPN2 IBA57 YBX3 HNRNPR PLEKHG3 DCXR RANGRF PFDN2 BHLHA15 HMGN2 WDR74 ARID1B LRRC41 RFFL MSI2 GTPBP8 CASD1
CRTC1 SBNO2 HNRNPA3 PBX2 DAZAP1 CDCA8 MPZ POLR2D TYW2 CBFB MYO19 RNASEH2B SNRPE TIMM44 EXOSC3 BTG2 ADPGK LMNB1 NSMCE1 RABL3 FANCL BRIX1 CSDE1 POLE CFL2
SMAGP CDX2 LSM8 MAPK1 XBP1 ABHD17C DAZAP2 PAXBP1 MRPS6 ZFP1 PPP1CA SMARCAD1 EXOSC10 PPP1R8 RPS6KA4 SNX17 RPS11 SNU13 INPP5E VDAC2 DCAF1 WDR77 FIZ1 ACTL6A PAIP1
ZNF830 NAT10 PON2 EIF4E2 UBE2J1 ASXL1 SPRYD4 CDK6 MTHFD2 DPH1 COQ2 SPIN2B NOB1 TWNK INTS14 SRSF6 SYMPK MMAB RMI1 TOMM40 HPS1 RTL6 DHX38 PAF1 HDHD5
SIAH2 VMA21 ITGBL1 TRAF7 METTL8 EEF1AKMT4 HOXA9 KLF3 SSRP1 MRPL9 BOK DCTN4 SUV39H1 PGLS RAB35 MAPK13 BLOC1S4 SRMS WBP4 MOGAT1 ICE2 PRMT7 DNAJB9 SLC1A3 PRMT6
RAVER2 MKX PRR3 C2CD5 YWHAG SYCE1L GNAI1 YARS2 ADSS2 TENT4A PIGY AHSA1 UTP18 CISD2 NFE2L2 GNG11 REEP3 CCDC97 FAAP100 KNOP1 CLPTM1L TIAL1 ILF3 ZNF316 YDJC
SAYSD1 PANX1 MECP2 PCDHGA10 UHRF1 EEF1D CERS2 YTHDF1 CDC42EP1 UIMC1 TFB2M STIP1 NUDT1 ING5 NSUN4 DCTD GBA1 DNAJC2 DHRS4 STMN1 BTBD7 TMEM94 TLK1 RNPS1 L3MBTL2
ZNF618 HOXB8 MGRN1 NCS1 PGAP4 USP37 MFAP2 SEC61A1 PPIH TGFBR2 EPRS1 ZBED4 ATP13A1 DUS3L TRMT5 TOMM34 CEP95 FOXM1 CUL5 ZNF207 ZMYND8 PRPF39 DHX34 RPIA PUS1
ENOX2 PABPC4 SLC71A1 MRPS30 MAML1 ZNF496 RCE1 THAP12 PRPF19 SPG21 LUC7L2 SIAH1 RCN1 DPH2 FUNDC2 ATXN2L ATIC PKP3 ZFP64 IL27RA PTOV1 TMEM101 NAP1L4 UBAP2L SORBS3
TSSC4 GLOD4 TRIM16 UQCC6 CARNMT1 BBC3 SMARCC1 LARP7 BEND3 POLGARF ARHGAP18 ZNF100 FLII NADK RPLP1 SNRNP40 SMAD3 NFKBIB SYNCRIP SSU72 SMARCB1 RBMXL1 PCID2 PARP4 PSMA4
CTNNB1 ZNF395 BLMH GFUS APEX1 C21orf91 CS MRPL24 ZIC2 PHLDB2 TRIT1 MMP25 CYB561A3 TYW3 LRSAM1 HYPK NCBP2 COA7 KLHL42 SF3A2 ABCC5 NUDT15 SPIN4 GEMIN8 DDX6
DNAJC14 CUTC AASDHPPT MRPL48 CCAR2 RBM39 AKIP1 KAT8 JADE2 UBQLN4 TXLNA LTBR FARSA SLPI ZNF354A SLC39A7 LRRC58 ZXDB GLYCTK RPL27 ARB2A NHP2 SNW1 RCC1 IMPDH1
GABPA SREK1 LPGAT1 CCNG1 PIDD1 TMEM222 DPH5 ZC3H4 METTL4 TCFL5 PALD1 GAREM2 WTAP TAPT1 TONSL BCAM AKR1A1 FAM216A ZNF124 DHX30 TFG AEN POLR1H CHRAC1 EOGT
CDC7 PEPD ITPRID2 MCIDAS ADI1 CEBPA MLST8 SLC7A6OS FBXW4 USP3 PTMA ARFGAP2 TULP3 DDX18 NUP62 SLC37A1 MRPL44 AAR2 RNF166 RPL7L1 EIF2S2 ATP5MC2 ABCC4 FBXO30 TMEM165
KHSRP ALDH16A1 TBC1D9B PAAF1 ZNF296 RBM18 TIFA MARVELD1 ZCCHC10 PRPS2 DHRS3 DOT1L UNC93B1 USP24 PRDX5 EID2 PPIL2 TMEM177 NACA ARMC10 VPS72 MTA1 MED24 MRPL3 CREBBP
PWP1 MSL3B DTD1 ENY2 PLCD3 SLC25A6 ZNF398 CROCC SLC35B2 CNOT2 TXNDC5 LRRC59 NSUN3 ZNF678 PABPC1 EIF3F YY1 CCNT2 DUS2 PDAP1 CDC42SE2 PCDH7 LRFN4 VAV1 MMADHC
PPP2R1A TXNL4A RPS10-NUDT3 NLE1 YIF1A NAA25 AEBP2 SLC35D2 TRIM28 SLC25A13 SLC9A3 MPZL2 MAZ BTG3 WEE1 ZFP36L2 MAPK1IP1L CEBPD H2AZ1 JADE1 METTL15 DDX20 TUBB BCS1L RNASE3
PIGO NIPSNAP3A RHOD MEX3C TGIF1 LSM14B SAFB2 HOOK2 YJU2 ARL6IP4 DYRK1A RAB3GAP1 NME6 RWDD4 CHCHD4 BTF3L4 HNRNPUL1 AP1G2 PLIN2 SMARCD1 GAA SH3GLB1 TLK2 DKC1 SLC38A1
RBM5 CKS1B C1orf174 GNPDA1 MTUS1 ACBD5 NANOS3 SARNP TRRAP CCDC137 SHMT2 FXN FAM171A1 KLF16 TTC19 KCTD15 PRC1 MTCH2 FAM217B EMD OPA3 MRPL54 C2orf69 PLAGL1 EID1
PRICKLE1 ZNF32 IFNGR2 KLHDC3 LARGE2 MB21D2 USP7 ZNF335 CCT5 DNAJC5 ZNF692 UQCRFS1 STT3A TRIM59 TNFRSF10A MTERF3 EARS2 LPAR2 SPOP ZBTB2 SIGMAR1 EPC2 MIURF USP46 ERI2
MSL1 RPP25L ERLIN1 C1orf122 TRIM7 CKAP4 DEK CMTM7 TRMT61A TSEN15 VPS28 RBM34 PYM1 FBXO31 NFKBIA SMNDC1 PM20D2 TRIM13 NR2F2 RAB8B SYBU IMP4 LARS2 ATAD3A ADGRL2
JTB MED11 SOAT1 TROAP NOC3L UBTF UPF1 DFFB ERAL1 PDE4B URGCP ZBTB33 ZFX SMIM11 COMMD5 AKT1S1 ALDH18A1 GET1-SH3BGR DPH7 KDM3A RBMX DCAF8 LITAF GMEB2 TP53
TYMS SCARA3 SEPTIN2 SZRD1 MEX3A TET3 GORASP2 SRPRB MEIS2 PHB1 MFF SNUPN SEPHS1 MCM5 ACY1 WDR18 C5orf24 PQBP1 COPS5 LRRK1 COMTD1 CLCC1 ERRFI1 TMEM168 RASL11A
SNRPC LSM12 BUB1B-PAK6 FSAF1 SYK NOP16 ANP32B ERBB2 CPSF7 LSM2 MND1 CDK2AP1 PPIF NMBR NSD2 HNRNPA0 DYRK2 ISCA1 LAD1 HPRT1 STAG2 UGCG DDX56 LRRC61 BFAR
C19orf12 DNAJC25 DDX54 LRRC57 PKN2 RHOBTB3 TYSND1 G3BP2 ACOD1 FBXL3 HMGN4 BOD1 GTSE1 SUPT16H MCM3 PMEPA1 PSMD11 HOXB9 COQ7 REPIN1 DDX39A PTPMT1 SLC43A3 MTSS2 PPP5C
PRKCSH NDUFS6 CNOT6 TFDP1 MTPN PMM2 TRPC4AP GRWD1 ACVR2B TSR1 DDX39B

Study: GSE57871
